# CPC014 PC3 6H-p8624-10.0

Organism: Homo sapiens
Source: Enrichr library LINCS L1000 Chem Pert
Set type: genes differentially expressed after treatment with a drug or compound
Resource: https://clue.io/

Up-regulated or higher (103):
NR4A3 TCP11L1 DRD1 TBC1D1 PLXNB2 IGFALS NR2E3 RBM42 IER3IP1 PARD3 ST3GAL6 ALDH3A2 TM9SF1 WASHC4 TRAM2 AKAP13 IBTK ZNF79 HUS1 PRR16 KCNA3 PCGF1 ITPR1 GJB3 ZWILCH
ITGA7 COCH CPA2 MRM1 PVALB TGM2 DNMT1 PROM1 PRAMEF11 CYP1A2 PRPH APMAP ITGB4 IDH3G TAPBPL ANK2 RARB ADCY9 APOBEC3A PVR EFHD1 LOC145678 APAF1 HUNK PPFIBP2
ITIH4 GRK6 XK CD164 CALCRL RRP1B KCNMA1 ZNF787 TOX4 COX7C ZKSCAN4 MFNG ZNHIT6 PHC1 JUN IL22RA1 MARF1 ZNF329 ATP6V0A1 TEAD3 ATP2B2 NOS2 KLK13 TCF3 ZNHIT3
DOCK6 ABR ST8SIA3 ITGB3 KRT84 PRDM4 MSX1 IFI44L COL4A3 NOTCH2 PSG3 HNRNPA3 LUM RADX ZNF783 NRIP3 PTMA MLN ABCD3 OR10J1 MACO1 ALG8 NOX1 TG RGS9
ERG28 ZBTB24 PRKCI

Down-regulated or lower (145):
NOSIP ANXA5 DMAC2L CENPM CTF1 KAT6A CTRL CYLD BNC2 PSPH PPIL2 RECK HSD17B11 CEP83 DNAL4 ASIC2 ANKRD10 ELOVL5 SORBS3 ART1 ANKRA2 NUP93 ANGPTL2 AKR1B1 ELAC1
CASP10 COL9A2 DHFR GUCA1A EED BHLHE40 EIF4EBP2 ABCA1 ARID5B DPYSL3 ACTB FAIM HEMK1 CCL5 BCAN DEPDC1 MTERF3 CHIC2 HOXD11 ASMT CCR9 EGFR RXYLT1 NNT DNAI2
PSMD2 DDX3X AHNAK ABCA5 CDC40 CAMK1G JMJD6 FDFT1 TFDP1 FKBP4 PHGDH FUT7 BAG4 CD6 HLA-C BNIP3L ABCF1 AHSP PSMA7 C5 DSG2 RAC2 KLHL21 KIF14 DOC2B
LIPA BBS4 CHMP1B SKIC2 EIF4E2 JPT2 CSNK2A1 AQP1 S100A13 MAPKAPK2 CALU BAIAP2 ESR1 BMP7 ARHGAP25 CASP3 CARMIL1 GJB1 YJU2 BABAM2 CREBBP AKR1A1 BTG3 FBXL6 TERF2IP
SMNDC1 B3GALT1 EDNRB AMACR CHI3L1 ICAM1 TMCO1 AURKA AKR1C1 AMDHD2 FOXO1 CCHCR1 FANCI ATG12 CD84 HSF1 ABCA6 AKT3 DNASE1L1 ATXN7L1 HDGFL3 GAL CXCR4 STAT5B APOM
FAM149B1 CCR2 HOXA11 HNRNPH2 GAS2 USP14 DEPDC5 ARPP19 CYP27B1 IL4R NPC1 SH3BP5 ARHGEF3 BLZF1 CLDN7 HLF RAD51C BAP1 CCN2 ARID3B
